Benzoin
Homo sapiens, Enrichr library LINCS L1000 Chem Pert Consensus Sigs

Set type: genes differentially expressed after treatment with a drug or compound
Resource: https://maayanlab.cloud/sigcom-lincs/#/Download

Up-regulated or higher (250):
CORO2B, CCNB2, CCN5, QPRT, DEFA5, IFITM3, FADS3, IL13RA2, TSPAN8, PHTF2, ARHGEF40, AMACR, C1QB, MAP3K5, LCN2, CKS2, INPP5A, DPEP1, ID3, BIRC5, MYB, CBFA2T3, SCG5, ITGB1BP1, SLC1A3,
PDGFC, HMGB3, ENC1, TSPAN4, BST1, FKBP5, TMEM131L, NUSAP1, F3, ARID5B, TESC, CTBP2, PENK, PRR16, GPER1, KANK2, PRSS3, SLC22A4, CTSG, CENPU, SGK1, LTBP1, EPHB2, HBD, ALOX5,
CREB1, AMDHD2, DLGAP5, STAB1, DUT, TRAPPC3, COL2A1, NR3C1, CPA3, PCDH9, LRBA, GLUL, SERPINI1, SIRPA, TM2D3, SMAD1, TPSAB1, ZNF217, FGFR2, TBCB, LTBP2, CDH2, SMARCA4, PTPRE, CD320,
PTTG1, JCHAIN, RHOBTB1, PDZD8, KIF1B, SFTPC, SFTPA2, GGH, ADI1, COMP, TSPAN5, WT1, UBE2C, TYMS, MT3, HSPA6, POLR2I, TST, CETN2, SPARC, PCNA, HMMR, SPAG4, G3BP1, TUBA1A,
ITGBL1, C1QA, DNALI1, EIF5, YKT6, RACGAP1, POLD2, DENND2D, IKZF1, SYBU, DKK4, IGFBP2, RNASE2, KIF11, TMEM97, RPS6KA2, MECOM, FUT8, RRM2, GATM, RGS13, BACE2, NUPR1, MMP9, CD81,
PCCA, REG1A, ALCAM, SFTPB, SCAND1, TARP, NETO2, TMEM106C, GINS1, SOX11, NADK, IRS2, AAMDC, FUCA1, GINS2, PTGER4, IFITM2, TPST2, BMP2, S100A9, GNA15, EFEMP1, MAP3K8, DYRK3, EPB41L4B,
MAP7, ADRB2, DHCR24, PXDN, PFKM, ITGB3BP, NOTCH1, AGPAT5, HMGB2, LYZ, HMGCS1, ASPM, PLA2G2A, PPIH, SERPING1, ELN, DEFA6, MEIS1, DACH1, RSBN1, SSBP2, ADCY7, REG3A, F13A1, TNNT1,
RGS5, TDP1, YBX3, CYB5A, MSLN, MPO, NF2, PTHLH, NFATC4, GPNMB, ACTR2, AUTS2, ERG, DMBT1, PAK1, ZWINT, LOXL1, IDH2, CEMIP, FDPS, RUBCNL, IFT74, CSTA, XPO1, PCLAF,
MFAP1, SLCO4C1, YPEL1, MGAM, MCUB, AURKA, RAB32, RNASE1, GCNT1, FNBP1L, PSTPIP2, POLE2, TCF4, CEACAM6, DPYSL2, INPP4B, MCM6, ACD, LEF1, SNX3, ADA, ACE2, DEPP1, EMX2, CCNA2,
CDKN3, TPSB2, TMEM176A, SQLE, MT1E, FABP6, NFE2, CYP4B1, GPRC5A, NREP, FBXL7, DNTT, PEX11A, LYL1, GCA, RRS1, LMO2, RNF43, MLF1, BIK, S100A8, PPM1H, ANXA3, TCN1, METRN

Down-regulated or lower (245):
A2M, ABCA5, ABCA8, ABCG2, ABHD4, ACTG2, ADCY1, ADGRE5, ADM, ADPGK, AHSG, AIM2, AKAP1, AKR1B10, AKR1C2, AKR1C3, ALDH1A2, ALX1, AMIGO2, ANO1, ANXA10, AOPEP, APOA2, APOB, AQP3,
ATF3, AZGP1, BAG2, BBX, BCAS1, BCHE, BCL2A1, BCL3, BHLHE41, BST2, C2CD5, CASP10, CAST, CCDC86, CCR7, CD96, CDC20, CDKN1A, CDKN2A, CEACAM1, CEBPB, CES1, CHN1, CHRDL1, CLCA4,
CLEC2B, CLGN, CNTNAP2, COCH, COL4A5, COL6A1, COL6A2, COL7A1, COLEC12, CPM, CRIP1, CSRP2, CTSS, CTTN, CXCL13, CXCL8, CYB5R2, CYP26A1, CYP27A1, DCT, DIPK1A, DSP, DUSP5, DUSP6, EEF1A2,
EHD3, EIF5A, EPHA3, FABP4, FGB, FKBP11, FLNA, FN1, G0S2, GABARAPL1, GABRP, GAS2, GATA3, GCNT3, GDF3, GIMAP4, GLA, GLDC, GNG11, GOLGA8A, GPATCH8, GPC4, GPM6B, GPX2, GSDME,
HERC5, HERC6, HILPDA, HLA-A, HLA-B, HLA-F, HLF, HMG20B, HMGA1, HNRNPL, HPGD, IFI44, IFI44L, IFI6, IGF1, IGFBP4, IGHMBP2, IGSF1, IL2RB, IL6ST, INSIG1, ISCU, ITGB7, ITPR3, JUND,
KCNAB1, KIF13B, KLHL21, KLK11, KRT14, KRT17, KRT18, KYNU, LAMB1, LAMP3, LPAR6, LRRC1, LY6D, LY6E, LY75, MAGEA12, MAGEA3, MAGEA6, MAGED2, MAPK13, MAPKAPK2, MCOLN1, MDFIC, MEF2C, MFSD12,
MGST3, MIA, MICALL1, MINK1, MPDZ, MPPED2, MREG, MRPS2, MX1, MX2, MXI1, NAP1L2, NEFH, NELL2, NID1, NPEPL1, NPIPA1, NPY1R, NR1H2, NRIP1, NRN1, NT5E, OAS1, OAS2, PARP4,
PBX1, PEG3, PERP, PFN2, PIEZO2, PIR, PLAC8, PLCL1, PLLP, PLS3, POLR1D, PPFIBP2, PPP1R17, PROM1, PRPF4, PTCH1, PTN, PYCARD, RBM34, RBP4, RCBTB1, RSAD2, RSL1D1, SCD5, SCPEP1,
SELL, SERPINB4, SERPINB9, SFRP1, SINHCAF, SLAMF7, SLC16A6, SLC2A3, SLC7A7, SMARCA1, SNAP25, SOWAHC, SOX10, ST18, ST3GAL1, SYNM, SYT1, TBL1X, TBX3, TCEAL2, TF, TFAP2C, TFF1, TFF3, TFPI,
TFPI2, TGFB1, TGM2, THAP11, TMEM268, TMEM35A, TNFAIP2, TP63, TPBG, TRIM29, TRPS1, TUBB2B, TXN, UGDH, VAMP1, VCL, VSNL1, WFDC1, WIF1, ZNF586
